Set: CPC006 RMUGS 6H-parthenolide-10.0
Species: Homo sapiens
Database: Enrichr library LINCS L1000 Chem Pert
Set type: genes differentially expressed after treatment with a drug or compound
Resource: https://clue.io/

Up-regulated or higher (65):
CREBL2 GOLGA2 NPBWR2 IGHM NREP SYNGR3 ECEL1 ESR1 MELK BCAT2 PRY KHDRBS3 DICER1 CEP97 ADAMTSL3 ERG BSPRY ATP5F1E CDHR1 BNIP3L AMZ2 CD4 PNLIPRP2 CD44 KAT7
HADHA EPS8 ADAM23 PPIG ITGB3 SIGLEC8 GOLGB1 ASGR1 ACSBG1 OR10J1 HSPA13 MIS18A NOTCH1 DENR GNAT1 PTK2B ALDOB MAN2B1 APEH HSP90B1 CEP85 CCN2 TMEM258 PMPCA ST3GAL6
CDK10 GLI2 ZNF586 COG7 RARB CD84 SPICE1 AMT PTMA ANK2 PMP22 HSPH1 NR2F6 DNAH3 KCNK7

Down-regulated or lower (31):
- AAK1 (AP2 associated kinase 1)
- ATP2B1 (ATPase plasma membrane Ca2+ transporting 1)
- BBIP1 (BBSome interacting protein 1)
- BIRC3 (baculoviral IAP repeat containing 3)
- C5 (complement C5)
- CCDC81 (coiled-coil domain containing 81)
- CCNC (cyclin C)
- CD63 (CD63 molecule)
- CPNE6 (copine 6)
- CPOX (coproporphyrinogen oxidase)
- CRYZ (crystallin zeta)
- DCAF8 (DDB1 and CUL4 associated factor 8)
- DGCR6L (DiGeorge syndrome critical region gene 6 like)
- DTNA (dystrobrevin alpha)
- EID1 (EP300 interacting inhibitor of differentiation 1)
- ERG28 (ergosterol biosynthesis 28 homolog)
- EYA2 (EYA transcriptional coactivator and phosphatase 2)
- GABRA6 (gamma-aminobutyric acid type A receptor subunit alpha6)
- GOLGA1 (golgin A1)
- HAVCR1 (hepatitis A virus cellular receptor 1)
- HSPG2 (heparan sulfate proteoglycan 2)
- IGFBP2 (insulin like growth factor binding protein 2)
- ISL1 (ISL LIM homeobox 1)
- KLK13 (kallikrein related peptidase 13)
- NOP14-AS1 (NOP14 antisense RNA 1)
- NR2E3 (nuclear receptor subfamily 2 group E member 3)
- OLFML2B (olfactomedin like 2B)
- PHC1 (polyhomeotic homolog 1)
- PVR (PVR cell adhesion molecule)
- SMYD3 (SET and MYND domain containing 3)
- SPAG7 (sperm associated antigen 7)
